IQ 1_NCI-H2122
Homo sapiens, Harmonizome dataset Tahoe Therapeutics Tahoe 100M Perturbation Atlas

IQ 1 perturbation in NCI-H2122 cell line (Tahoe Therapeutics)

Set type: drug perturbation
Association: gene-drug perturbation associations by differential expression of gene following drug perturbation
Measurement: gene expression by RNA-seq

Increased expression (100):
CEACAM5, DSCAM, FN1, HSP90B1, EXT1, MYOF, HIVEP2, SMOC1, ITGA2, GPBP1, HSP90AA1, FNIP1, MYO1E, CYP1B1, MUC13, TM4SF1, FLNB, LAMC2, GPCPD1, POLR2A, CXXC1, YTHDC1, ANKRD12, PRG2, BRD2,
TRIO, CEACAM6, FTH1, DSPP, WWP1, EXOC4, CSTB, ATP11A, SMYD3, INTS6, SOX4, PJA2, ABL2, MRPS6, LPP, ACTN4, TPCN1, PURA, F3, NDRG1, SON, BHLHE40, VIM, USP9X, PTK2,
CD44, ENKUR, HSPA8, RAD21, AKAP13, KDM7A, RPN2, ACTG1, MLPH, ALCAM, PRPF8, SENP5, PRPF38B, FTL, CD46, SHANK2, MED13L, PPARD, CCND1, PPFIBP1, ZCCHC7, GOLGA4, STC2, DNAJA1, RBM47,
MACF1, TC2N, LRBA, PPP1R15A, N4BP2L2, DNAAF9, STK40, MORF4L2, JMY, POFUT4, SPSB1, ELF3, ANKRD11, GLCCI1, TBL1XR1, TAF15, ESYT2, CRY1, NPEPPS, KDM5C, LDHA, SRRM2, IDI1, HSP90AB1, KCNK1

Decreased expression (100):
- LMO7 (LIM domain 7)
- PDE4D (phosphodiesterase 4D)
- ATOSA (atos homolog A)
- KATNBL1 (katanin regulatory subunit B1 like 1)
- MAML3 (mastermind like transcriptional coactivator 3)
- TXNRD1 (thioredoxin reductase 1)
- TXNIP (thioredoxin interacting protein)
- AGAP1 (ArfGAP with GTPase domain, ankyrin repeat and PH domain 1)
- EGFR (epidermal growth factor receptor)
- SVIL (supervillin)
- NT5C2 (5'-nucleotidase, cytosolic II)
- RAB1A (RAB1A, member RAS oncogene family)
- NCOA2 (nuclear receptor coactivator 2)
- BACE2 (beta-secretase 2)
- LIMCH1 (LIM and calponin homology domains 1)
- HMGA2 (high mobility group AT-hook 2)
- NF1 (neurofibromin 1)
- APBB2 (amyloid beta precursor protein binding family B member 2)
- ASPH (aspartate beta-hydroxylase)
- MGAT5 (alpha-1,6-mannosylglycoprotein 6-beta-N-acetylglucosaminyltransferase)
- BRWD1 (bromodomain and WD repeat domain containing 1)
- AHNAK (AHNAK nucleoprotein)
- KDM5B (lysine demethylase 5B)
- MAN2A1 (mannosidase alpha class 2A member 1)
- GRB10 (growth factor receptor bound protein 10)
- OGA (O-GlcNAcase)
- ASH1L (ASH1 like histone lysine methyltransferase)
- SRGAP1 (SLIT-ROBO Rho GTPase activating protein 1)
- STC1 (stanniocalcin 1)
- PAFAH1B1 (platelet activating factor acetylhydrolase 1b regulatory subunit 1)
- FMNL2 (formin like 2)
- TNRC6B (trinucleotide repeat containing adaptor 6B)
- CLMP (CXADR like cell adhesion molecule)
- FOXP1 (forkhead box P1)
- NEBL (nebulette)
- AHNAK2 (AHNAK nucleoprotein 2)
- ATP2C2 (ATPase secretory pathway Ca2+ transporting 2)
- MDM2 (MDM2 proto-oncogene)
- CAPN2 (calpain 2)
- PLCB1 (phospholipase C beta 1)
- RPS6 (ribosomal protein S6)
- SPAG9 (sperm associated antigen 9)
- TULP4 (TUB like protein 4)
- RB1CC1 (RB1 inducible coiled-coil 1)
- CCNI (cyclin I)
- CEMIP (cell migration inducing hyaluronidase 1)
- CTNNA1 (catenin alpha 1)
- BCL2L1 (BCL2 like 1)
- EEPD1 (endonuclease/exonuclease/phosphatase family domain containing 1)
- DDX17 (DEAD-box helicase 17)
- TNRC18 (trinucleotide repeat containing 18)
- DUSP16 (dual specificity phosphatase 16)
- NCOR2 (nuclear receptor corepressor 2)
- ITGB4 (integrin subunit beta 4)
- CYP3A5 (cytochrome P450 family 3 subfamily A member 5)
- CCNY (cyclin Y)
- NPC1 (NPC intracellular cholesterol transporter 1)
- SSH2 (slingshot protein phosphatase 2)
- ABHD17C (abhydrolase domain containing 17C, depalmitoylase)
- ITCH (itchy E3 ubiquitin protein ligase)
- UBR5 (ubiquitin protein ligase E3 component n-recognin 5)
- MED13 (mediator complex subunit 13)
- HERC4 (HECT and RLD domain containing E3 ubiquitin protein ligase 4)
- ABCG1 (ATP binding cassette subfamily G member 1)
- ZFHX3 (zinc finger homeobox 3)
- GNPDA1 (glucosamine-6-phosphate deaminase 1)
- SEMA3A (semaphorin 3A)
- MBD5 (methyl-CpG binding domain protein 5)
- STAT1 (signal transducer and activator of transcription 1)
- GULP1 (GULP PTB domain containing engulfment adaptor 1)
- IGF2BP3 (insulin like growth factor 2 mRNA binding protein 3)
- RAD51B (RAD51 paralog B)
- PTMA (prothymosin alpha)
- TRPM7 (transient receptor potential cation channel subfamily M member 7)
- ZNF292 (zinc finger protein 292)
- ELL2 (elongation factor for RNA polymerase II 2)
- ZMYND8 (zinc finger MYND-type containing 8)
- YAP1 (Yes1 associated transcriptional regulator)
- PRKCA (protein kinase C alpha)
- PTPRM (protein tyrosine phosphatase receptor type M)
- PDS5A (PDS5 cohesin associated factor A)
- EGR1 (early growth response 1)
- EFNA5 (ephrin A5)
- TCF12 (transcription factor 12)
- PTPN12 (protein tyrosine phosphatase non-receptor type 12)
- TNPO1 (transportin 1)
- PHLDA1 (pleckstrin homology like domain family A member 1)
- SAMD12 (sterile alpha motif domain containing 12)
- SLC12A6 (solute carrier family 12 member 6)
- SYNE2 (spectrin repeat containing nuclear envelope protein 2)
- EPB41L5 (erythrocyte membrane protein band 4.1 like 5)
- ERO1A (endoplasmic reticulum oxidoreductase 1 alpha)
- USP3 (ubiquitin specific peptidase 3)
- MACC1 (MET transcriptional regulator MACC1)
- ANKRD17 (ankyrin repeat domain 17)
- NKD1 (NKD inhibitor of Wnt signaling pathway 1)
- ERBIN (erbb2 interacting protein)
- UBE2D3 (ubiquitin conjugating enzyme E2 D3)
- RPL26 (ribosomal protein L26)
- KIF13B (kinesin family member 13B)
